Gene list: Mouse hippocampus 3 months vs 16 months GDS2654 aging:63
Species: Mus musculus
Database: Enrichr library Aging Perturbations from GEO
Study: GDS2654
Set type: genes differentially expressed between older and younger samples
Resource: http://www.ncbi.nlm.nih.gov/geo/

Up-regulated or higher (198):
Acaa2 Actb Actc1 Actg1 Akr1a1 Aldoa Aldoc Apoe Arl6ip1 Arpc2 Atp1a1 Atp5c1-ps Atp5f1a Atp5f1e Atp5if1 Atp5mk Atp5po Atraid BC004004 C4a Cd63 Cd81 Cdc42se2 Chchd10 Cirbp
Ckb Clu Cntn1 Cops6 Cops9 Cox5b Cox6a1 Cox6c Csnk1e Cst3 Ctdsp2 Ctnnd2 Ctsd Ctss Cyc1 Dbi Dbndd2 Dbp Ddit4 Dynlt1a Eef1a1 Eif3g Eif3l Elovl1 Eno1b
Enpp2 Epn1 Fabp5 Folr1 Fth1 Ftl1-ps2 Fxyd1 Gm10709 Gm11353 Gm15772 Gm6570 Gpd2 Gpi1 Grcc10 Gstp1 Hba-a1 Hbb-b1 Hbb-b2 Hint1 Hk1 Igf1r Igf2 Igfbp2 Jph3 Kcna1
Lgals1 LOC674800 Lsm7 Map7d1 Mapk3 Mapt Mark2 Mef2c Mela Mfge8 Mgst3 Micos13 Mrpl23 Mt1 Mt2 Psap Myl12a Naxe Ndfip1 Ndufa11 Ndufa13 Ndufa3 Ndufa5 Ndufb10 Ndufb5
Ndufb6 Ndufb7 Ndufb8 Ndufb9 Ndufs5 Ndufv1 Ndufv2 Nfix Nisch Nop53 Park7 Pfdn2 Pgm2 Pik3r2 Pisd Pld3 Plekhb2 Ppia Mbp Psmb3 Psmd4 Ptpn1 Pura Rabac1 Rbm3
Rin2 Rnaset2a Rpl10 Rpl10a Rpl12-ps1 Rpl13 Rpl18 Rpl19 Rpl21 Rpl22l1 Rpl23a Rpl27a Rpl27a-ps4 Rpl28 Rpl3 Rpl34 Rpl36 Rpl36a Rpl37 Rpl37a Rpl41 Rpl6 Rpl7 Rpl7a Rpl8
Rplp0 Rplp1 Rps10 Rps11 Rps15a Rps16-ps2 Rps17 Rps18-ps6 Rps19 Rps2 Rps23 Rps24 Rps26 Rps27a Rps27rt Rps28 Rps3 Rps3a1 Rps4x Rps5 Rps6 Rps7 Rpsa-ps10 S100a6 Satb1
Scd2 Sdhb Sgk1 Slc25a11 Slc3a2 Smdt1 Snrpd2 Sorbs1 Sprr1b Stub1 Tenm2 Tmem160 Tmem176b Tpt1 Ttr Txnl4a Ubb Ube2v1 Uqcc2 Uqcr10 Uqcrh Use1 Wdr6

Down-regulated or lower (402):
Sptbn1, Agrn, Eef2, Lats2, Rnasek, Sez6l, Nefl, Tspan13, Ppp3ca, Dync1h1, Nrep, Kpna1, Hmgn1, Hsp90ab1, Arf3, Retreg2, Ripor2, Tpi1, Tspyl1, Ttc3, Fgfr1op2, Gm11847, Dnaaf10, Wbp2, Camk2b,
Pgk1, Sncb, Eif1b, Ppp2r1a, Sptbn2, Csde1, Cacnb3, Mllt11, Kctd12, Scg5, Copa, Fkbp1a, Hmgcs1, Ubl3, Atg12, Macf1, Serpini1, Atp6v0e2, Ndn, Nrgn, Dnajc5, Zfand6, Adgrl1, Hacd3, Rtn3,
Gabbr1, Rac1, Ina, Srsf11, Zfp706, Matr3, Cript, Cpne6, Gabra2, Rtn1, Morf4l1, Rab9, Dnaja1, Ufd1, Syn2, Nudt3, Ap2m1, Ube2b, Rap1gap, Pam, Rab2a, Ppp1cc, Gabarapl1, Tnpo1, Ptp4a2,
Ccl27b, Paip2, Psd, Arhgap35, Eif4a2, Peg3, Pcnp, Tubb3, Ptms, Map2k4, Hsp90b1, U2af2, Snca, Btbd3, Oga, Scn1a, Hnrnpm, Hnrnpa2b1, Mypop, Bbln, Eno2, Acot7, Ap3s1, Sec61a2, Spop,
Ptk2b, Smarca4, Rere, Hsp90aa1, Gnb2, Actr2, Col4a2, Spock2, Usp22, Ap1ar, Wfs1, Rnf11, Lmo7, Higd2a, Ndufs1, Mt3, 2900097C17RIK, Calm1, Zranb2, Eps15, Cbx5, Leng8, Grina, Ensa, Rasgrp1,
Idi1, Tle5, Fkbp4, Ybx1, Cx3cl1, Sox2, Atxn7l3, Ppp2r2b, Etnk1, Uba1, Rmnd5a, Atp6v0c, Tmsb10, Tubb5, Xbp1, Plk3, Hspd1, Stam, Map2, Nkiras1, Pkm, Arhgef25, Rnf14, Tro, Strap,
Pcbp1, Cmip, Npepps, Sparcl1, Fscn1, Cplx1, Atxn10, Pafah1b1, Rabgap1l, Gad1, Wdr1, Extl3, Dynll1, Pdia6, App, Eif4g3, Ociad1, Slc6a1, Stxbp1, Atp6v0b, Jund, Amd2, Eef1a2, Epha4, Palm,
Pls3, Hycc2, Aatk, Srrt, Tubb4a, Snap91, Ywhaz, Ncdn, C78339, Tnpo2, Gria1, Adgrb1, Olfm1, Fkbp8, Selenot, Ypel3, Ptma, Crmp1, Top1, Nfyb, Ubr4, Myl12b, Ccnl2, Rnf10, Prkaca,
Armc1, Ywhag, Vsnl1, Ppp1r21, Sst, Dusp6, Thy1, Uchl1, Isca1, Ogt, Atp6v1c1, Uhmk1, Spock1, Dnm1, Itm2c, Kpna3, Ptp4a1, Kifap3, Psmc6, Prkcg, Ly6h, Ubp1, Itpk1, Capns1, Atxn7l3b,
Dnajb6, Cyfip2, Hnrnph1, Ywhab, Dynll2, Ralbp1, Atp6v1g1, Chordc1, Scg2, Grin1, Snap25, Akap8l, St13, Sumo1, Ywhah, Arxes2, Actr3, Capza2, Tef, Trpc4ap, Ndrg4, Ctnnb1, Dpp8, Prkcb, BC094435,
Morf4l2, Nptx1, Icam5, Pdha1, Eid1, Nsf, Ubqln1, Pacsin1, Smpd1, Gabrg2, Pfn2, Brox, GM19558, Ptprn, Nus1, Cadps, Wsb2, Kif1a, Mapk1, Nptn, Ptgds, Hspa8, Psmd3, Snx3, Dctn1,
Rnf227, Hdgf, Dkk3, Plp1, Rgs14, Ap2b1, Syt1, Arl5a, Kif5c, Hsph1, Glrb, Prkar1a, Rufy3, Cdk2ap1, Nell2, Ubc, Rprd1a, Plk2, Ankrd46, Hspa4l, Dalrd3, Pcdhga10, Reep5, Usp14, Cdk16,
Arf1, Basp1, Sar1a, Rap1gds1, Serinc1, Hspa5, Vbp1, Kcnq2, Azin1, Gnai1, Dmtn, Pfkl, Scn1b, Nrcam, Gm10845, Spin1, Srsf6, Vamp2, Arhgdia, Kif5a, Tuba1c, Ghitm, Trim37, Tuba4a, Cldn5,
Rnf44, Hpca, Mapk8ip3, Sh3bgrl, Rogdi, Ythdc1, Acly, Msl1, Ube2g1, Ssr3, Rangap1, Snap47, Rab10, Sult4a1, Rtn4, Nnat, Dock9, Tnks2, Ubqln2, Gm14326, R3hdm1, Ncor2, Tmod3, Stmn2, Aplp2,
Cnih2, Tjp1, Plppr2, Ppp3r1, Snx10, Tmem50b, Atp6v0a1, Rhob, Nap1l2, Adcy2, Wbp11, Atp2a2, G3bp2, Ddx5, Ahi1, Nckap1, Sptan1, Wdr13, Tubb2a, Ptprs, Eif3c, Npdc1, Cdc50a, Tspan7, Ptov1,
Cog6, Skp1, Hivep2, Arl2bp, Stx12, Mprip, Zfr, Arf4, Cacna2d3, Prkar1b, Rock2, Tsc22d1, Tspyl4, Schip1, Cic, Meg3, Gabrb3, Myef2, Pgam1, Rab5a, Septin7, Cfl1, Pkia, Srsf2, Sdhc,
Gdi1, Csnk1g2
